Organism: Homo sapiens
Source: Enrichr library LINCS L1000 Chem Pert
Set type: genes differentially expressed after treatment with a drug or compound
Resource: https://clue.io/

Up-regulated or higher (72):
CRTC1, C1QTNF3, USP14, TFCP2, SPAG7, RRP8, KDM4C, CLN3, TRIM13, COL8A2, JUN, ADAMTS8, SLC27A3, CCL25, GPD2, PTK2B, FBLN2, AMACR, C2CD5, CENPN, CEP57, FBXL12, CBLL1, GAP43, STK10,
HTR3A, INVS, ADH5, KANSL1L, ADCY2, CASKIN2, RNF34, PACSIN3, AKAP13, NPM1, UBQLN2, GFI1, EP300, ITGAE, DYNC1LI2, DNAH9, CLCNKB, GOLGA1, STXBP2, CYP2W1, FERRY3, GYS1, DEPDC1, KIFC3, CD81,
DCAF10, ACTL7A, DNAH6, CDHR1, FZD1, AKR7A2, GABRP, POU5F1P4, ASRGL1, GPATCH8, SNCA, HSD17B11, MAIP1, NPAS2, ATF4, PROS1, EDA, APOE, ARID5A, ERAP1, ANKRD12, GRID2

Down-regulated or lower (67):
ADAM5, ADCY1, ADGRE3, AMD1, ANKRA2, ANKRD12, ANO10, ARL1, ARMH3, ATP2A3, ATP8B4, BAHCC1, BCAR3, BCL2, BCL6, CADM4, CBFA2T2, CBX8, CCT5, CD8B, CDC16, CEP170, CEP57, CLCN7, CNOT4,
CNTLN, COL11A1, CREBL2, CYP3A43, DAXX, DCAKD, DDX5, DNAJC1, EED, FLJ11292, FMO5, FOLH1, GPLD1, GUCY1A2, H2AC4, HSPA13, HTR5A, ITIH3, JMJD6, KIFBP, LAGE3, NOTCH1, NPEPL1, NQO2, NRG1,
NRIP2, NRIP3, PAFAH1B3, PEX11A, PLEKHH3, PPP1R14B, RABGAP1L, RFPL2, RFX1, RNMT, RREB1, SACK1E, SLC29A1, SLC30A10, SPINK2, TIMM17B, WASF3

Set: CPC013 MCF7 24H-BRD-K03122949-10.0
